# MW-STK33-3B

Organism: Homo sapiens
Source: Enrichr library LINCS L1000 Chem Pert Consensus Sigs
Set type: genes differentially expressed after treatment with a drug or compound
Resource: https://maayanlab.cloud/sigcom-lincs/#/Download

Up-regulated or higher (246):
POLR2K, GFOD1, OLFML2B, PYCARD, FBXO11, CELF2, TBXA2R, PLAGL1, CDCP1, DPYD, BPHL, MID1, GALNT11, C1R, MAPKAPK3, ATMIN, NFASC, PDE1A, EAPP, RAD23B, TMEM176B, BST2, RNF167, DCLK1, PSMD2,
MAOA, AP1S2, TES, QPCT, NPTX2, PDPK1, AOC1, SCN3A, RAP2A, CXCL12, ATP1A1, FCER1A, KRT1, DEFA6, EMX2, NOTCH2NLA, PLA1A, EXOSC4, TSLIG3A, GEM, C2CD5, CAVIN3, SMS, LEF1, DIAPH2,
PDE2A, SLC3A1, HAUS2, PLN, NAV2, USP11, FUS, CHD8, TBL1X, PRR11, ACTA1, AKAP12, OLFM1, ARHGEF9, TMEM176A, CD163, GIMAP4, DPEP1, DYSF, ADCY9, HMGN5, CLC, GUCY1A1, F13A1, SKAP2,
GCA, SEC31A, VDR, CAMK2N1, COL14A1, TATDN2, CREBBP, NAP1L3, SLC39A8, SRPX, BEX3, GATM, MRTFB, CCDC47, CDC25B, PLCB3, ADAMTS1, CCL21, CA12, CCN3, NAP1L2, CAPN6, SMC1A, CCP110, WWC3,
CCR2, FOXJ3, MCTP1, PDLIM5, NAT1, SPTLC2, PDZRN3, CLIC2, MAFB, ASAP2, FAM13A, ANK2, CLEC10A, PAEP, CHN2, THBD, ALDOB, GIMAP6, NELL1, SLURP1, TIPARP, LCMT1, TSPAN7, ZNF160, SLC7A7,
TLE3, CXCL5, CREBL2, NME3, UBQLN2, UGT2B17, HSD11B2, RTN1, PARP2, MS4A6A, AHNAK2, ECI2, MELK, CD93, MAF, DPYSL2, THBS1, GULP1, KCTD12, RNASE1, CPT1A, ZNF217, MCOLN1, BNC2, PLXNA2,
CCNB1, NOD2, IL1R1, FGL2, PLAAT3, EGR3, ATP6V1B2, RUNX1T1, OGDH, SYNE1, MGP, CXCL14, TREM1, LRRFIP1, FLG, AP2M1, HTATIP2, DMXL2, MSH6, PQBP1, PLIN2, HPRT1, CALB1, SRP54, PTPRD,
MTMR11, NCOA1, NUAK1, RCBTB2, SERPINB9, PRDX3, RCAN2, L1TD1, HCFC1R1, ZMIZ1, LPCAT1, CTSC, RNASE6, HOXC6, FCGR2B, HUWE1, TOP1, CLTC, PWP1, ZNF586, PPBP, PAK1, ENPEP, TYRP1, HNRNPC,
DNASE1L3, SPTSSA, UBA1, CD27, FBXW12, XPNPEP2, PMM2, PRUNE2, CYFIP2, GAPDH, RAC2, CASP1, BRD4, SYNE2, CNOT4, NCOR2, EEF1D, HSD17B11, HPCAL1, NRCAM, IGFBP5, CDH19, TLR2, CYP1B1, TLR4,
TAC1, CTSA, HPSE, NVL, TFPI2, DEGS1, NANOG, FCGBP, CAPN3, PARM1, ADCY1, ZNF91, SCG5, ARMCX1, NRP1, SERPINB2, NUMA1, CD302, PRSS3, HEPH, TSPYL5

Down-regulated or lower (247):
A2M, ABHD17A, ABHD3, ADA, ADM, AFP, AHSG, AKAP7, AKR1C2, AKR7A2, ALDH5A1, ALDOC, ANGPT1, ANOS1, ANXA1, APBB2, APOA2, AQP4, ASNS, ATF4, AUTS2, AVPI1, AZGP1, BCAS1, BTG3,
BZW2, CALR, CAMP, CAPG, CARTPT, CAVIN1, CBS, CCN2, CD52, CD69, CD83, CEACAM7, CEMIP, CFB, CHIC2, CKB, COL11A1, COL5A1, CP, CREM, CSTA, CTNND1, CTSZ, CX3CL1, CXCL10,
CYP4B1, CYP51A1, DDX21, DHCR24, DHCR7, DHRS2, DHRS3, DKK1, DKK3, DLK1, DNAJB1, DPYSL3, DRAM1, DUSP2, DYNLT1, EGFL6, EGR1, EPAS1, EPHA3, FABP4, FABP5, FABP7, FADS2, FASN, FEZ1,
FGFR3, FOS, FPGS, FXYD3, GABRP, GADD45A, GAS1, GNE, GSN, GSTP1, HACD1, HBB, HERPUD1, HLA-C, HLA-F, HLA-G, HOPX, HSD17B6, IDI1, IER5, IFRD2, IGF2BP3, IGFBP2, IL1RN, IRF1,
ITGA6, ITGB2, ITIH2, JUNB, JUP, KAZN, KRT13, KRT14, KRT15, KRT17, KRT18, KRT19, KRT23, KRT5, LAMA4, LASP1, LCN2, LGALS3, LGR4, LMAN1, LOX, LRRN3, LSS, LUM, LYZ,
MAP7, MAPKAPK5, MECOM, MEIS1, METRN, MICALL1, MPZL2, MREG, MRPS30, MSMB, MSMO1, MTA1, MTCL1, MTERF3, MUC4, MXRA7, NFATC3, NME4, NNMT, NR1H3, NR4A2, NREP, NUDT4, NXN, OGFOD3,
OPHN1, ORM1, OXTR, PCSK6, PDE4B, PEA15, PEG10, PERP, PFKFB3, PGC, PIP, PIP4K2B, PKP2, PLCXD1, PLS1, PLXNB1, POMGNT1, PPP1R15A, PROM1, PSAT1, PTN, RAB23, RFTN1, RGCC, RHOB,
RNASET2, RTN2, S100A10, S100A2, S100A6, S100A8, S100A9, S100P, SC5D, SCARB2, SCD, SCGB1D2, SCGB2A1, SCGB2A2, SCYL2, SDC2, SEMA3C, SERPINA3, SGK1, SIK1, SINHCAF, SKP2, SLC15A2, SLC1A3, SLC1A4,
SLC2A3, SLC35F2, SLC7A11, SLPI, SNRPB, SNTB1, SNX11, SPAG6, SPARC, SPCS3, SPINK2, SPRY1, ST6GAL1, STC2, STK10, TACSTD2, TBC1D9B, TCEA2, TF, TFRC, TGFB1, TGFBR2, TIMP3, TLE5, TM4SF1,
TMEM259, TMEM267, TNFRSF21, TPM2, TPM4, TRIM29, TRIP6, TSC22D3, TSPAN1, TSPAN13, TXNL4B, TYROBP, UPK1B, VPS72, VSNL1, VTCN1, WWC2, XBP1, XYLT1, YES1, ZC3H12A, ZNF552
